flumequine-5529
Homo sapiens, Harmonizome dataset CMAP Signatures of Differentially Expressed Genes for Small Molecules

Set type: small molecule perturbation
Association: gene-small molecule associations by differential expression of gene following small molecule perturbation
Measurement: gene expression by microarray

Increased expression (99):
CREB3L1, ADCY6, MBNL2, SVEP1, PCLO, LMF1, SMAD4, LIMD1, CYP3A4, MAGI2, IFI6, MTHFR, FGF16, SLC11A1, ANKFY1, PLA2G4C, SLC12A4, FGFR4, ZNF783, BCR, RAP2A, ALDOB, CASP9, OR1D2, CEP68,
APOBEC3G, WWP2, PDE8B, MTA1, ZYX, DSCAM, PDE4B, CACNA1I, PCDHB3, SLC12A8, GSK3A, MOBP, MAN2A2, KDM4C, ATG16L1, PRKCH, SCN11A, APOLD1, TMCC2, ZDHHC14, SLC25A23, TMPRSS11D, KIR2DL4, HAL, MACF1,
LBP, IL9R, SLC12A6, STATH, NBR2, AK1, VAMP5, AKAP7, LRP12, LRRC75B, PRMT2IP, NPAP1, SLC7A8, TPSD1, KCND3, CHRNA6, GPC4, IFITM1, ATXN2L, NDUFAF5, APOE, GPR3, ADAMTS13, RBM26, PTPRM,
SH2D2A, GDPD2, STAT6, TAB1, NRIP3, TMEM63A, BCL11A, PDZD2, IFT38, KLRF1, GRM7, GSTP1, GNG7, EDRF1, CD3D, FBXO4, NBEAL2, RUFY3, GPR85, KIF1C, PTPN21, HIPK2, RPL23AP32, STX1A

Decreased expression (100):
FAM120C, PLEKHA6, POLA2, LOC390998, SPIDR, LOC100287590, GOLGA8B, DZANK1, TAOK1, LZTR1, GNL1, LGALS3BP, CCNJ, SLC68A1, SLC27A3, GID4, ZNF408, CTC1, C10orf95, MECR, VAV1, YEATS2, SREK1IP1, APH1B, ONECUT2,
CWF19L1, LRFN3, ELSPBP1, KLK5, OR7E156P, LYPD1, KCTD20, R3HCC1L, GLB1L2, ZNF606, RAC3, RIBC2, SCAMP4, ROM1, ZCWPW1, STBD1, MFSD12, RNF25, CENPO, TLR5, AKR1C3, GFPT2, PIGL, TAF15, NECAP2,
ATG2A, RNF126P1, ETNK2, NDUFS7, PECR, FAM50B, DNAL4, SLC22A14, ZNF446, RHBDF2, RNF122, NECTIN3, DHRS3, RNF2, PLEKHO1, FOXRED2, SLC16A10, FLRT3, ZNF282, KCTD7, BAP1, F2R, MPDU1, IMPG2, GABPA,
LRRC8E, CLN6, CDK5RAP2, PDK1, RIPK1, BIRC7, NUDT2, PCDHA9, CHST7, VPS39, OPN3, H1-3, OGFRL1, RIN2, CIAO3, ZBED1, GCNT1, CPTP, CHST10, FAM86C1P, C5, RNF170, PRPH, SAMSN1, H4C4
